Gene set: CPC006 VCAP 6H-BRD-K02113016-44.4
Species: Homo sapiens
Database: Enrichr library LINCS L1000 Chem Pert
Set type: genes differentially expressed after treatment with a drug or compound
Resource: https://clue.io/

Up-regulated or higher (30):
- ABI2 (abl interactor 2)
- ACKR4 (atypical chemokine receptor 4)
- APMAP (adipocyte plasma membrane associated protein)
- ARHGAP11A (Rho GTPase activating protein 11A)
- ARHGAP32 (Rho GTPase activating protein 32)
- ARHGAP33 (Rho GTPase activating protein 33)
- ATP5MJ (ATP synthase membrane subunit j)
- BCL7B (BAF chromatin remodeling complex subunit BCL7B)
- CACNG4 (calcium voltage-gated channel auxiliary subunit gamma 4)
- CACNG5 (calcium voltage-gated channel auxiliary subunit gamma 5)
- CCDC25 (coiled-coil domain containing 25)
- CDC14B (cell division cycle 14B)
- CFAP68 (cilia and flagella associated protein 68)
- CLEC7A (C-type lectin domain containing 7A)
- COPZ2 (coat protein complex I subunit zeta 2)
- CUL4B (cullin 4B)
- CYP2A7 (cytochrome P450 family 2 subfamily A member 7)
- EIF5A (eukaryotic translation initiation factor 5A)
- ENPP1 (ectonucleotide pyrophosphatase/phosphodiesterase 1)
- FGA (fibrinogen alpha chain)
- HBB (hemoglobin subunit beta)
- HLA-DRA (major histocompatibility complex, class II, DR alpha)
- IGFBP1 (insulin like growth factor binding protein 1)
- MSX1 (msh homeobox 1)
- PWP1 (PWP1 homolog, endonuclein)
- SKIC2 (SKI2 subunit of superkiller complex)
- TCF20 (transcription factor 20)
- TMEM230 (transmembrane protein 230)
- ZNF821 (zinc finger protein 821)
- ZNF83 (zinc finger protein 83)

Down-regulated or lower (35):
APBA1 B3GALT1 GPATCH3 MYL9 NTRK2 CTTN ALDH3B1 GRK3 CYP51A1 LARP1 CORO1A CAD AOX1 AKR1C1 BICD2 PSME2 BTN3A1 SLC14A2 ITGB5 HROB DDX19A CALU ANKRD2 C2CD2 HUS1
G6PC2 NPAS1 ERG OXCT1 ASB1 PLK1 LIG3 CARTPT AKTIP IFNA2
